Organism: Homo sapiens
Source: Harmonizome dataset CMAP Signatures of Differentially Expressed Genes for Small Molecules
Set type: small molecule perturbation
Association: gene-small molecule associations by differential expression of gene following small molecule perturbation
Measurement: gene expression by microarray

Increased expression (97):
KIAA0513, ATP9B, TIAM1, TIMM17A, MED18, HPCAL4, KRT33A, ATP6V0E1, EXD3, ALDH3B1, MAPKAPK2, MSL3, IL1A, SYNJ2, UNC5B, HHEX, SS18, SAMD9, BICD1, TTLL3, LINS1, TTC38, WWOX, FBN1, TAP2,
RCAN1, EGFL7, MFN2, TAB1, DNAAF1, MTNAP1, NEK2, SUGP1, HIRA, PPP3R1, ATP10A, RNF216, FGD6, TIMM10B, MEF2D, KIF1A, FHL1, GPD2, LRRC37A3, H2AX, SLC7A11, PHF1, ULK2, POLL, WSB1,
BMERB1, LIN7B, TFPI, ZFYVE9, INO80B, PTGES, CDV3, NFAT5, PADI1, ELP1, NAB2, TRIM2, CSF2, EML4, SLC9A2, NR2C1, NCOA1, COPS8, CLIC4, APOL2, ATP10D, RDX, TMEM63A, ADCY3, ITFG2,
SULT1A2, KIDINS220, ST6GAL1, ARSB, FOXA1, ZMYM4, MIIP, MTMR1, PRSS53, DGCR11, TTLL7, SLC4A3, IL1RAP, ZC3H7B, KCNJ8, LYPD3, C2CD2L, PPIL2, FNDC4, GPR17, AP1S1, SULT1A1

Decreased expression (99):
GUSBP3, TH, ZNF134, CNNM4, BANK1, LRRC61, CDC25B, TGDS, RARS1, VPS54, XRCC2, ZNF804A, LNPEP, APEX2, ETV4, ALG12, MANSC1, POLH, CASZ1, ADAMTS3, TMBIM1, STK25, PTK6, IL15RA, INPP5F,
BICRA, SLC27A5, ME3, MAP3K20, TBC1D19, KBTBD4, EAF2, PTGES2, PTGS2, MICAL3, PEX12, FKBPL, FGD1, HAUS6, LRP5L, H2AC11, ZC3H3, JMJD4, ACTR8, PRKAB2, PTGFR, TOM1, MMACHC, NKRF, DIP2A,
ZNF324, ELF1, OR7E47P, DIXDC1, TAGLN, DCLRE1A, USP18, BTBD2, FBXW12, DNAL4, ALPK1, ZC3H12A, SLC38A12, CEP131, SLC35C1, MAML1, ARSJ, NIP7, ABCC5, CCP110, DDX31, PCYT2, DUS2, PTTG3P, KLHL27,
CDC73, KIAA0894, DZANK1, FBXO46, FHIP2B, AGO1, RBL1, CDC42EP1, GPATCH3, SCAMP4, RCAN3, KATNBL1, SCML2, POR, MAGEA3, ZNF668, TSC22D4, BRPF1, MANBA, FUT1, EOGT, NOC4L, PTPN14, ADCY6

Gene list: carbamazepine-1805
